# LJP006 SKBR3 24H-AZD-7762-10

Organism: Homo sapiens
Source: Enrichr library LINCS L1000 Chem Pert
Set type: genes differentially expressed after treatment with a drug or compound
Resource: https://clue.io/

Up-regulated or higher (71):
- TGFB1I1 (transforming growth factor beta 1 induced transcript 1)
- BPTF (bromodomain PHD finger transcription factor)
- ZNF91 (zinc finger protein 91)
- PAEP (progestagen associated endometrial protein)
- TFF3 (trefoil factor 3)
- SH3BP5 (SH3 domain binding protein 5)
- OBSL1 (obscurin like cytoskeletal adaptor 1)
- KLK11 (kallikrein related peptidase 11)
- NFKB2 (nuclear factor kappa B subunit 2)
- COL1A1 (collagen type I alpha 1 chain)
- UCHL1 (ubiquitin C-terminal hydrolase L1)
- CD55 (CD55 molecule (Cromer blood group))
- CPM (carboxypeptidase M)
- RETREG1 (reticulophagy regulator 1)
- NR4A2 (nuclear receptor subfamily 4 group A member 2)
- BASP1 (brain abundant membrane attached signal protein 1)
- AZU1 (azurocidin 1)
- SOD2 (superoxide dismutase 2)
- DNAJB6 (DnaJ heat shock protein family (Hsp40) member B6)
- NPEPL1 (aminopeptidase like 1)
- BTG2 (BTG anti-proliferation factor 2)
- NUCB2 (nucleobindin 2)
- CFLAR (CASP8 and FADD like apoptosis regulator)
- AHNAK2 (AHNAK nucleoprotein 2)
- PYGL (glycogen phosphorylase L)
- PRPF4 (pre-mRNA splicing tri-snRNP complex factor PRPF4)
- AOC1 (amine oxidase copper containing 1)
- TUBB2B (tubulin beta 2B class IIb)
- CST1 (cystatin SN)
- TUG1 (taurine up-regulated 1)
- GPATCH8 (G-patch domain containing 8)
- H2BC5 (H2B clustered histone 5)
- DLK1 (delta like non-canonical Notch ligand 1)
- SORBS3 (sorbin and SH3 domain containing 3)
- ST18 (ST18 C2H2C-type zinc finger transcription factor)
- MSLN (mesothelin)
- TCIM (transcriptional and immune response regulator)
- IRS2 (insulin receptor substrate 2)
- CCL20 (C-C motif chemokine ligand 20)
- SIK1 (salt inducible kinase 1)
- XIST (X inactive specific transcript)
- MARCHF6 (membrane associated ring-CH-type finger 6)
- CRELD2 (CRELD disulfide isomerase 2)
- AMACR (alpha-methylacyl-CoA racemase)
- PCK1 (phosphoenolpyruvate carboxykinase 1)
- BMP2 (bone morphogenetic protein 2)
- BACE2 (beta-secretase 2)
- CSRP2 (cysteine and glycine rich protein 2)
- DICER1 (dicer 1, ribonuclease III)
- PDE4B (phosphodiesterase 4B)
- MBNL2 (muscleblind like splicing regulator 2)
- DST (dystonin)
- CFB (complement factor B)
- CELF2 (CUGBP Elav-like family member 2)
- CXCL10 (C-X-C motif chemokine ligand 10)
- TNS3 (tensin 3)
- COL4A5 (collagen type IV alpha 5 chain)
- RHOV (ras homolog family member V)
- RHOBTB3 (Rho related BTB domain containing 3)
- ROBO1 (roundabout guidance receptor 1)
- TSPAN12 (tetraspanin 12)
- RSRP1 (arginine and serine rich protein 1)
- TSPAN8 (tetraspanin 8)
- SYBU (syntabulin)
- PEX11A (peroxisomal biogenesis factor 11 alpha)
- TNFAIP3 (TNF alpha induced protein 3)
- LOC100506168
- SLC26A2 (solute carrier family 26 member 2)
- ADA2 (adenosine deaminase 2)
- MYO10 (myosin X)
- LAMA3 (laminin subunit alpha 3)

Down-regulated or lower (72):
BAG3, CX3CR1, HMGB2, NRP1, TMBIM6, S100A11, HLA-DQB1, NPY1R, RPS4Y1, EXT1, STMN1, TYMS, BUD23, IGFBP4, TACSTD2, CENPU, KRT19, ACTB, AHNAK, IL1R2, CHSY1, UBE2S, ACTN4, DDX3Y, ZWINT,
EMP1, ENC1, LY96, ATP5IF1, HSPB1, ZMIZ1, CYP1B1, MELK, CKS2, FCGBP, PRKCB, EIF1AY, CDC25A, RRM2, KRT5, EIF4EBP1, SERPINB3, NUTF2, S100A9, LSP1, AKR1B10, S100A7, SAE1, LSR, PLAU,
HSPA1A, DCK, MCL1, KRT14, EGR2, KLF4, SRSF6, KRT15, KIF2C, KRT7, JPT1, SEPTIN9, KRT6B, CCL2, CXCL8, MMP7, SERPINE1, CKLF, PHTF2, PGRMC1, S100A2, ID1
